Organism: Homo sapiens
Source: Enrichr library L1000 Kinase and GPCR Perturbations
Set type: genes differentially expressed after knockdown, knockout, mutation or overexpression of the named gene
Resource: https://clue.io/

Up-regulated or higher (300):
CPSF6, RRAGB, KIAA1549L, ZNF155, CNTN2, TMLHE, SUGP1, PCYT1A, PCDH11X, KLF17P1, OSBPL7, OR7E19P, NOL4, SNX29, PMS2P4, PSMC4, PSMD9, TRPC5, PHAF1, PIK3CD, SQSTM1, KCNH6, GRIA3, GPATCH2L, RASSF4,
ADAMTS6, CDH22, SCAND2P, IFNA2, RPL39, SRRT, SMIM2, PTPN22, RAD21L1, FAM224A, NFKBIA, TNNI3K, TAF1C, SPATA31C2, ACOT11, PCDHB3, GATA3, EXOSC1, FCGR1A, GRTP1, PEX5L, LZTS1, ADRA1A, BPNT1, DLG2,
TECPR2, ZNF280A, EPHA5, GRIA4, SPACA1, ADCYAP1R1, REL, TP53AIP1, MC1R, LOC100093698, PKD2L2, KIF26B, LCOR, ELAC1, TBX19, IFNA21, LOC729164, MAGEC2, NRDE2, APC2, IFNA1, CALCR, GRM1, FOXP3, KIR2DS4,
FLJ22184, PACC1, RAB40A, SLC4A1AP, PRO2964, PPBPP2, FUT9, SLC25A30, NRXN3, MAU2, PRKN, TAAR2, RPL7A, HIP1R, SLC5A4, PTH1R, MICALL2, AAK1, GPR45, TRIM33, PCDHB17P, TBX1, AFAP1, RIMS3, MMP16,
SLC8A1, MEAK7, DLG5, ETV3, GPR22, C5AR2, SIGLEC6, KDM6B, ARHGAP1, COQ8B, CXXC1, TNR, NPVF, EFR3B, DBT, IFNA14, KCNJ10, SOX3, OMG, FOXE3, ZNF471, GALR1, SLC34A1, MTNR1A, GRIN2B,
ZNF44, ZKSCAN5, TMC7, ZNF355P, CHRND, VAX2, RUBCN, RPL27, ATAT1, B3GALT5, CYP2U1, KRT37, MYEF2, RGS6, PCDHA2, CLTC, IRGQ, FAM13C, TFPT, ZNF550, EXTL1, ZNF221, S100A5, OR12D3, KCNV1,
GPR17, S100A13, ASTN1, SLC25A4, EDA, PRAMEF10, CREB5, NOS2, LPA, ADAM18, RAD54L2, PSG11, SLITRK2, SMIM14, GNAT2, OCLM, PRR13, NISCH, MAN2B1, GPC1, PGAM1, CILK1, DDX27, KCNIP1, MYH4,
WDR55, COLGALT2, SMARCA4, EIF5A2, RBM34, TCL6, SEMA3D, OR2B2, LINC00588, SP2, ERCC2, HCN4, ZNF3, SSX7, SLC28A2, C2CD2L, KEAP1, WRNIP1, PDE12, ZNF629, GHSR, GARNL3, ADGRB3, FLJ21369, COL19A1,
KCTD20, NCAM1, N4BP2L2-IT2, ALAS1, CHRNB3, CHRNE, KIR2DL1, B3GALT1, PCDHGA3, TAS2R7, ZNF460, KCTD13, ZNF780B, ZNF223, ABTB2, ZNF81, SPDEF, NPHS1, SUPT5H, HSPB3, TMEM53, PYGO1, BCAN, HSD17B10, TBX5,
PRDM16, MBL1P, VPS53, APOBR, ZNF639, HARS1, ZIC4, ASIP, CEP164, FGF20, NPPC, GPR75, PLA2G2E, PLEKHG3, BTF3P11, VPS45, RFPL1, SOX10, TAAR5, FLJ42627, RREB1, FAT1, FAM90A1, MSX2, PAK4,
TAOK3, TAS2R4, PTPN1, KCNJ1, NCAN, MON1B, CAPN5, HNF4A, GRM5, SEMA3E, HABP4, GABRB2, NOVA2, ZFP2, DELEC1, DLC1, FCN2, PCDHGC3, RBM12, MMP24, ATF7, RAB7A, ZZEF1, RORB, PLOD3,
ZNF440, BFSP2, SYN3, RPS23, GNAS, KCNAB3, TEX13B, RNMT, PCDHB6, LINC00574, ERC2-IT1, EXOC7, KLHL35, AHCYL2, CDKL1, PUF60, ZNF225, A4GNT, ZNF154, EPS15L1, PHLDB1, RAP1GAP, PHLDA1, PTGS2, LOC57399

Down-regulated or lower (300):
SPTLC3, SHOX2, PKMYT1, BMP8B, AKAP4, C22orf31, KIR3DX1, FSCN3, CASP8AP2, ABCC9, LOC100129648, JHY, F10, NEK2, ELK1, ELOVL6, TSBP1, RIBC2, TADA2A, ZFPL1, RAD51B, CEP295, CDKAL1, CNOT9, RAB40C,
VPS13A, GPR31, ZMYND10, NR2F6, CREBZF, SLC39A9, RPL24, PIWIL1, LARP7, PDS5A, C16orf95, P2RX2, MBD2, ONECUT2, ACR, EPOR, PDE11A, SIGLEC5, MAP7D3, PLK4, RSPH14, SNAPC3, GIGYF2, PFKFB1, MUTYH,
CCHCR1, LOC100507424, TRMO, CDK3, SPAG5, OR3A2, MUL1, SLC19A1, ADCY10, SLCO5A1, SMNDC1, SMAD9, HTR1D, CBX8, PLK1, UROD, KSR1, KIF24, BLMH, MAGEC3, SPAG7, SRSF10, MAP3K12, RPL21, SLC68A1,
RPE, ORC3, RPS20, HERC2P3, PLA2G3, RPLP2, CEP104, CHAF1B, GMEB1, LDHC, CCNA2, SNX29P2, RFPL3S, HDAC2, ACSM1, VAC14, LFNG, LBR, IFT38, BIRC5, POT1, RBMXL2, CCDC70, CNTLN, CHRD,
SAP30, RANBP1, ABCG4, MELK, DIAPH3, CDADC1, KIAA0586, EEF2KMT, RPS14P3, TBPL1, RPL37, VENTXP1, YTHDC1, CFL1, AURKA, EML3, SUZ12, DIAPH2, HAND2, SEC23A, H2BC17, CYP2R1, IL5RA, OPRM1, FZD8,
GHRH, WRN, RPL18, LINC00474, NOP14-AS1, BMP8A, MAPK4, MIA2, NPAT, BTG4, LOC100507284, PHGDH, FOXN1, PRDM8, CFAP45, NEMP1, CACNA1F, SPART, SPATA1, DRD2, PRM2, PCYT1B, STX2, IRGC, HDAC6,
ACRV1, PARP16, UBTF, GEMIN2, COIL, HROB, HDAC11, CFAP70, MC2R, PARP1, UCP3, FASTKD2, RPS14, TWF2, DIAPH2-AS1, CDC20, FDFT1, CDC73, IGHG1, ATAD5, CCDC144A, TEDC2, SYCP1, DNAI1, CETN1,
NOL9, BRCA1, AMHR2, HOXA2, RAB6B, ICMT, ACTL7B, MAP2K5, LSS, TNFRSF4, GPR135, CCDC40, ATP2B3, KIF22, TAPT1, SOX2, ZNF623, ZNF184, H1-5, SEC22A, PPEF1, CYP4F12, FAABTP, GPR50, GFOD3P,
NUP54, NPBWR2, SCRN3, CDK5R2, CT62, CSE1L, C1orf35, KRTAP1-3, TAFAZZIN, FAM182B, LDHAL6B, H2AC16, MPZ, MAP3K10, RFX2, TSNAXIP1, RXFP3, DBP, PRPS1L1, POM121L9P, NR6A1, GTF2A2, NUDC, KIAA0087, MTNR1B,
ALLC, UCHL5, UBE2C, RNF122, SCN4A, TIMELESS, PRY, GGTLC2, STAMBP, MYOZ3, MAP3K7, H3C11, TIMP1, AURKC, H2AX, USH2A, NOL12, LINC00115, STUB1, TKFC, LINC00837, KLHL36, CEP43, GPR4, FBXO24,
SRSF2, ACVR1B, RER1, ST8SIA3, PRKAG2, OXT, ALG3, IARS2, PEX10, MAP3K19, CHEK2, TRMT44, TSC22D2, DNAJA3, TRA2B, TCEA2, RUNX2, CYP51A1, RPL5, ADAM5, FANCC, LDHB, RUVBL1, CORT, RPGRIP1L,
WDHD1, OTC, DNASE1L2, GSN-AS1, ADD2, FKBP6, GABRG3, SEMA6B, GOLGA2P5, SUV39H1, IL17A, TPRA1, TP63, SCTR, ZNF671, TNFRSF25, C6orf15, HS3ST3B1, USP22, SYT2, FANCA, RASGRP2, SOX30, GALK1, MYCNOS

Gene set: OXTR knockdown 96h A375
